# AR

Organism: Homo sapiens
Source: Enrichr library LINCS L1000 CRISPR KO Consensus Sigs
Set type: genes differentially expressed after knockdown, knockout, mutation or overexpression of the named gene
Resource: https://maayanlab.cloud/sigcom-lincs/#/Download

Up-regulated or higher (247):
GOLGA8A SCGB1D2 SMAD7 PDGFRL SGCE CD55 MECOM CUX1 COL1A1 HOXB6 FRY SLC38A1 TNNI1 POSTN EIF4G1 LOXL1 AKR1C2 FAM13B DYNC2H1 NR4A1 TPM2 TNNC1 CPE TACC2 CACNB2
EGFL6 LPCAT1 PLCB1 EPB41L3 IRS1 LRP5 CLCN4 RAMP1 ADO MYO5C CLIC5 MB DEFA5 ACKR3 AGR2 STXBP2 SDC2 CYP4B1 CPB1 COL15A1 PTP4A3 TGFBI ZFPM2 NPTX2 MMP1
TIMP3 HSPA1A RTN2 BTBD3 LAMP5 TXNDC9 SCG5 HSPB3 SPINK1 MTA1 MMP2 PTPRM DKK2 CDH11 PTPRN2 TBC1D31 WASHC5 KRT18 ANXA5 AMIGO2 FZD2 FABP6 RHOBTB3 MN1 PKP2
NXN TOB1 IL1R1 CSRP3 PDLIM3 PAFAH1B1 EMP2 SH3BP4 SIM2 SUB1 PTGIS ATP2A2 SPON1 EGR2 HSPB8 CDC45 PEG10 FBP1 TOX3 MEIS1 SERPINA1 IL17RB ASPH RGCC MFAP4
TRIO IFI44 FHL1 ASPN FZD6 TTN PLLP LGR4 CCN2 MFAP5 HMGN3 TPPP3 GNAS PPARG REG1A SYNM CRISPLD2 SLCO4A1 RECQL NPTN PCSK1 MAGEA1 KLHL41 PNN FILIP1L
PMP22 TNS3 MAPK6 BCAM MATN2 UCP2 LEPROT COPS7A MEOX1 RAI2 WLS FOXF2 SNAP25 JMJD1C AKR1C1 KCNK3 ELN PDLIM5 CLGN MAN2C1 CDC42EP3 CRISP3 LIMCH1 MYH2 CD36
INHBA GATA6 BTG2 HOXB2 CCN1 SLC12A7 IFI44L BICC1 MSLN AHR APOD SNX7 MYRF PLAT MYL2 EVI5 RAD51AP1 FABP4 MMP10 KRT19 TM4SF1 PDZRN3 TNNT1 FAM114A1 ZDHHC17
EEF1A2 SLC25A32 GNG11 FUT1 SERPINF1 ANOS1 RIN2 SST CEACAM5 DES LGR5 ATXN1 TCIM GAS1 IFIT1 HOXC6 CKM INSM1 EHD3 NECTIN3 DACH1 ATP6V1C1 PDCD6 DDAH1 MBOAT7
DDX3X TNNI2 SCGB2A1 TAGLN AURKB COL11A1 EVI2A GREM1 MYOT CRY1 CHGB S100A4 RGS5 TRAF5 PAX6 INPP5A CREB1 CDK5RAP3 PDGFRA MMP3 CXCL14 PLCB4 MAGEA3 CACNA2D2 SMC1A
PTGS2 MOK HNRNPA2B1 SPON2 IL11 ZNF423 STON1 DST GPC3 NIT1 CTSC TULP3 COL4A5 ST18 PVALB FBLN1 TSPAN12 COL16A1 MAP7 TENT4A THBS4 AKR1C3

Down-regulated or lower (245):
GSTO1, CDC20, XPNPEP1, PI3, TARBP1, MRPS33, ZNF91, GALNT1, ADD3, SLC16A1, EIF2S3, CHI3L1, HLA-DQA1, S100A7, PHLDA1, CHIT1, SQOR, PRKCQ, KAT7, CAPG, RNF144A, CLDN8, EREG, ACAT2, HMGCS1,
CRYBG1, GYPC, BPI, MS4A1, MT1G, PLCG2, FAM162A, GAL, DNASE1L3, IGLL1, NRIP3, GATC, GZMK, RHOC, CXCL12, MMP8, ATP2B4, CA2, LAPTM5, CST7, GSTP1, LTF, CES2, CARHSP1, MSMO1,
SPRR1B, FGG, HDDC2, GTF2H5, CD59, PHACTR4, HSPB1, DEFB1, DECR2, TCF7, GIMAP5, RNPS1, ATP6V1F, FSCN1, CD81, RPS27L, RPL36, MPHOSPH8, CD3E, AHSP, EIF3I, S100A8, IL2RG, RARRES1, QDPR,
MMP9, GAP43, KRT15, SLC15A2, FGB, BIRC3, CDK14, KYAT3, PRKCH, COG7, LITAF, MALL, ATP8B1, NPIPB3, MT1H, DEFA4, CDH1, MKNK2, GLTP, CLDN4, AREG, MT1HL1, AK4, SERPINE2, TREM1,
GLUD1, HP, NT5E, ALAS2, SERPINB10, HPX, SELL, CCNB1IP1, HAL, CCL5, ATP1A1, REEP5, EIF5A, PADI2, PTGES, MRPL40, FXYD5, PXMP4, UBA6, CAMK2N1, AQP9, DCT, ADD2, NME4, ERAP2,
EIF1AY, BCL2A1, CLDN7, RELB, SAT1, PIN1, DNAJA3, ELOB, ACOX2, TUBB2A, ZNF430, CA12, COCH, SPTBN1, PDE4B, SERPINB5, KRT14, GTF2H3, PMEL, ADAT1, TSPAN31, SLIRP, DKK1, IFIT5, SOD2,
BLVRB, IGFBP2, RWDD1, TRMT2B, HBD, ATP5PD, GNPTAB, RNF167, FXYD2, CNOT4, PYGB, DIAPH2, PRG2, EFNB2, DHTKD1, GSTZ1, CYP27B1, CTSS, POLR2L, RASGRP1, TNFRSF12A, STOM, LTA4H, CHPT1, RFC2,
FABP7, ERAP1, LBP, APOBEC3B, FAM222B, ALCAM, ARG1, GNA13, S100A9, WDR7, RPS17, TENT5C, PAM16, HLA-DOB, PJA2, CTSG, CSTA, BCL11B, TXNIP, IL18, NFAT5, GM2A, PHACTR1, CYP4F3, ACOX1,
TYRP1, SCEL, TARP, MAGT1, WDR82, GZMA, CD177, CASP2, ATP6V0C, GANAB, UXT, RSL1D1, RAB13, HMOX2, NRN1, CHP1, PLAUR, PEBP1, CEACAM8, CYP1A2, QRSL1, PTP4A1, KDM5A, TMED9, SSR3,
F12, COX15, NDUFA3, ACTB, TRAPPC3, PRF1, ETHE1, SLC5A6, ELOVL1, STAT5B, DIRAS3, RPS26, MYO5A, FMO4, SLC4A1, HNRNPL, CLCA2, KIFAP3, KIF5C, PRPF4
